Set: SRPK3
Species: Homo sapiens
Database: Harmonizome dataset LINCS L1000 CMAP CRISPR Knockout Consensus Signatures
Description: SRSF protein kinase 3. This gene encodes a protein kinase similar to a protein kinase which is specific for the SR (serine/arginine-rich domain) family of splicing factors. A highly similar protein has been shown to play a role in muscle development in mice. Multiple transcript variants encoding different isoforms have been found for this gene. [provided by RefSeq, Dec 2009] (NCBI Entrez Gene Database, 26576)
Link: https://ncbi.nlm.nih.gov/gene/26576
Set type: gene perturbation
Association: gene-gene associations by differential expression of gene A following perturbation of gene B
Measurement: gene expression by L1000 assay

Increased expression (249):
ANPEP, SERPINA1, MAGEA3, OLFM4, PCP4, SPINK1, ZBTB18, TMT1A, ALB, TARP, VNN1, NEFH, APOB, DDAH1, DLK1, ALOX5, BEX1, CHN2, MYBL1, MAGEA12, IL7R, AKR1C3, CKS2, COL1A2, NAV3,
DEFA4, G0S2, SFRP1, ADAM9, AZGP1, UPF3A, ALDOB, SULT1C2, LYZ, NPM3, ROBO1, IGFBP5, ORM1, PLIN2, CPE, FGFR2, LGALS3BP, GABRE, PLOD2, RAD23B, MME, HYOU1, GSTM3, AKR1C1, PGD,
CDKN2C, TMEM158, TBL1X, CHST2, SGK1, APOH, VDAC1, ITGAE, SOCS1, GNA11, NDC80, TMEM176B, MGAM, SLC7A8, GPC3, PDGFC, CXCL13, RACGAP1, AKR7A3, WNT5B, PDIA3, YAP1, AURKA, ETS1, CXCL9,
AGR2, BIRC2, IL1R1, NAV2, SELENBP1, CES1, ARG2, PAK1, ATP2A3, TM9SF3, NADK, ESPL1, F3, FGFR3, PLBD1, ZNF91, BASP1, LSM5, BRD4, STEAP3, CLGN, FGL2, H2AX, SLC25A13, NELL2,
ACP3, TMEM176A, DPYD, RTN1, MMP2, MBNL1, DMXL2, PLPP3, CD40, NHS, ARG1, CCNE2, LUC7L3, IGFBP1, CCP110, S100A11, RTN2, XCL1, NEAT1, TECR, DYNC1LI2, HMGB1, CD320, AKR1C2, GREB1,
SKP2, MCM7, CEP170, POU2AF1, CYP1B1, XK, IRS1, GOLGA8A, UGP2, CRP, TFF1, TMEM106B, GLUL, CYBA, AURKB, SLC3A1, TM4SF4, ACO1, GATA2, KLK2, SNX7, CYBRD1, STC2, LGALS3, ISYNA1,
UBB, OLFM1, AHSG, TFF3, TGOLN2, RCBTB2, GRIA2, MSH2, CAMP, HNMT, CTSA, TBC1D9, MBTPS1, APOC3, NTS, ADCY1, NIBAN1, ASNS, ST18, EPHX2, CPVL, LGALS2, C4BPB, LUM, TIMP1,
EIF1AX, ABAT, MSMB, TYMS, PTN, IFI30, CDC20, GLUD1, RTN3, GSTA1, BIRC3, IL17RB, COL4A3, ATP6V0D1, AFP, PSMD2, RAP2A, SRSF11, TMEM14B, CDK11A, PICALM, MNDA, CROCCP2, SPTSSA, NBPF10,
SLC24A3, H2BC12, ERLIN2, KIF20A, WDTC1, ENPP2, TYMP, RANBP1, CEACAM8, CDC34, BSG, S100P, PHACTR2, PDIA4, MB, NFIC, NUSAP1, LBR, SHOX2, TMEM35A, GNG11, BRCA1, CAMKK2, PBLD, HSD17B2,
DLX5, MFN2, KLK3, MARCHF6, DDR2, PKP4, TPD52L1, FHIT, UBE2C, COXFA4, MACROD1, SRPK2, NEK2, TMEM165, WDR13, TSPAN5, FGA, SLC38A1, MAD2L1, AGT, CKS1B, WFDC1, KCTD14, LGR4

Decreased expression (250):
HOPX AQP3 PODXL KRT6A FABP4 CLEC2B IFI27 S100A8 TIMP3 LAMP3 CRABP2 SPRR1B GPRC5A S100A2 FABP7 TNFSF10 SIK1 RCAN1 CRIP1 IFI44L IFIT1 GNAS SCEL ANOS1 SPON1
YTHDF1 PDE4B TSPAN13 BAALC STK10 ADH1B MMP10 EMP1 TRIB2 C1QTNF3 LMCD1 INHBA ABLIM1 UBE2L6 OAS1 CD59 BHLHE41 OAS2 SCGB2A2 ABCG1 MALL AEBP1 KRT14 ACTA2 COPS7A
DAPK1 NNMT MX1 RSAD2 TCTA S100A7 AREG THBS2 RGCC CST6 SPARC RAB11FIP1 EMX2 COL10A1 ST6GAL1 NDRG4 EPYC PDZD2 BAMBI MIA MNAT1 KHDRBS3 NRN1 KRT7 C3
KRT17 ADCY7 ARID4A CSTA UPK1B MCAM MFAP5 ITGA6 IFIH1 PAPSS2 COMP TPM4 CASP2 FASTKD5 KRT6B ZMAT3 ENO2 PI3 CCN2 IL1RN S100A14 MMP1 FAM30A KRT13 SELL
COL11A1 RAPGEF2 SPRY1 GYPC OAS3 NVL S100A10 GALNT14 HCLS1 LAPTM5 PPFIBP1 OLFML2A ATP10A SLC1A1 LAMP5 LXN MS4A4A HERC5 TPM2 ARHGEF6 SERPINB6 TRIAP1 DUSP4 CYP4B1 NEBL
CLCA2 S100A9 SRPX2 SFRP4 CST1 SERPINB9 SH3BGR USP18 PNMA2 CELF2 MMP11 GPC4 EGR1 DDX3Y TGM2 AQP4 LAMC2 NEDD9 RBMS1 DOK5 LCP1 RHCG ID3 HMGCS1 CD34
ACLY LRRC32 TCIM DRC9 ID4 ADAMTS1 CLIC5 TRIM29 STK38L SCGB1A1 CXCL14 GSTA4 TCF4 EDNRB AP1S2 DAAM1 LY6D CDH6 TNNC1 CRK CEACAM6 TTC9 CXCL5 SOX11 TMEM47
CD14 RIGI HOXA5 SPRR3 CYB5A KLK10 ALDH1A3 KLK7 HERC6 SPRY4 FABP5 MN1 CLDN8 TLK2 CYP1A1 RNASE1 PROM1 TRIM16 MUC16 LGALS9 MAFF ATF3 ATF4 BIK SUGCT
SEL1L3 CASP7 SLC39A8 FGFBP1 MEF2C TCTN2 KAT6A CEACAM5 HEY1 RUNX1 SPRR1A CDYL DCHS1 BCL3 CDH5 PRKD3 GUSBP3 HSPA2 FAM107A LDB2 VSIG4 VLDLR BBOX1 KLF2 PMP22
ISG15 MYO1B UBE2G2 CTSK ISG20 CRELD2 DEPP1 SCNN1A KRR1 MEX3C BMERB1 OXTR KDM5D AHNAK2 KLK8 FAS NKX2-1 PFKP MEIS1 ALDH3B1 EYA2 MSLN PPP1R15A HOXB7 B3GNT2
